Set: phenelzine-2319
Species: Homo sapiens
Database: Harmonizome dataset CMAP Signatures of Differentially Expressed Genes for Small Molecules
Set type: small molecule perturbation
Association: gene-small molecule associations by differential expression of gene following small molecule perturbation
Measurement: gene expression by microarray

Increased expression (99):
- SIRT5 (sirtuin 5)
- HDAC5 (histone deacetylase 5)
- TLR8 (toll like receptor 8)
- CEBPD (CCAAT enhancer binding protein delta)
- MLN (motilin)
- INE1 (inactivation escape 1)
- CHRNA2 (cholinergic receptor nicotinic alpha 2 subunit)
- TRIM29 (tripartite motif containing 29)
- CYP7B1 (cytochrome P450 family 7 subfamily B member 1)
- EMP1 (epithelial membrane protein 1)
- GLB1L (galactosidase beta 1 like)
- HIF3A (hypoxia inducible factor 3 subunit alpha)
- CYP1B1 (cytochrome P450 family 1 subfamily B member 1)
- STXBP6 (syntaxin binding protein 6)
- PRKCA (protein kinase C alpha)
- YOD1 (YOD1 deubiquitinase)
- MAPRE2 (microtubule associated protein RP/EB family member 2)
- PWAR5 (Prader Willi/Angelman region RNA 5)
- ETV7 (ETS variant transcription factor 7)
- CNR2 (cannabinoid receptor 2)
- CLIC5 (CLIC family member 5)
- PRLR (prolactin receptor)
- ARSL (arylsulfatase L)
- ZFP64 (ZFP64 zinc finger protein)
- AKAP7 (A-kinase anchoring protein 7)
- BHLHE40 (basic helix-loop-helix family member e40)
- HOXA4 (homeobox A4)
- RAB3IL1 (RAB3A interacting protein like 1)
- SAMD4A (sterile alpha motif domain containing 4A)
- EPOR (erythropoietin receptor)
- PSMB1 (proteasome 20S subunit beta 1)
- PARVA (parvin alpha)
- EXOSC1 (exosome component 1)
- LTBP2 (latent transforming growth factor beta binding protein 2)
- SNCG (synuclein gamma)
- RPS4Y1 (ribosomal protein S4 Y-linked 1)
- DDR1-DT (DDR1 divergent transcript)
- HFE (homeostatic iron regulator)
- ABO (ABO, alpha 1-3-N-acetylgalactosaminyltransferase and alpha 1-3-galactosyltransferase)
- AKR1C1 (aldo-keto reductase family 1 member C1)
- FOXO4 (forkhead box O4)
- EPHB1 (EPH receptor B1)
- AHNAK2 (AHNAK nucleoprotein 2)
- LBP (lipopolysaccharide binding protein)
- ITGAL (integrin subunit alpha L)
- EVI2B (ecotropic viral integration site 2B)
- FMO6P (flavin containing dimethylaniline monoxygenase 6, pseudogene)
- TBL1Y (transducin beta like 1 Y-linked)
- IHH (Indian hedgehog signaling molecule)
- OR1A1 (olfactory receptor family 1 subfamily A member 1)
- APBA2 (amyloid beta precursor protein binding family A member 2)
- SLC34A2 (solute carrier family 34 member 2)
- RBMS2 (RNA binding motif single stranded interacting protein 2)
- TRPM2 (transient receptor potential cation channel subfamily M member 2)
- KPLCE (KPRP N-terminal and LCE C-terminal like protein)
- DNASE2B (deoxyribonuclease 2 beta)
- HS3ST2 (heparan sulfate-glucosamine 3-sulfotransferase 2)
- HTR5A (5-hydroxytryptamine receptor 5A)
- MED25 (mediator complex subunit 25)
- ONECUT2 (one cut homeobox 2)
- AIM2 (absent in melanoma 2)
- FBN1 (fibrillin 1)
- SHFL (shiftless antiviral inhibitor of ribosomal frameshifting)
- SLC7A9 (solute carrier family 7 member 9)
- OR2F1 (olfactory receptor family 2 subfamily F member 1)
- HNF1B (HNF1 homeobox B)
- SCN1A (sodium voltage-gated channel alpha subunit 1)
- OR1D2 (olfactory receptor family 1 subfamily D member 2)
- SERGEF (secretion regulating guanine nucleotide exchange factor)
- SERPINI2 (serpin family I member 2)
- SRRT (serrate, RNA effector molecule)
- POU4F1 (POU class 4 homeobox 1)
- ADRA1A (adrenoceptor alpha 1A)
- CYP1A1 (cytochrome P450 family 1 subfamily A member 1)
- NAA80 (N-alpha-acetyltransferase 80, NatH catalytic subunit)
- TMEM212 (transmembrane protein 212)
- SERPINB13 (serpin family B member 13)
- AMPH (amphiphysin)
- CCDC40 (coiled-coil domain 40 molecular ruler complex subunit)
- STUM (stum, mechanosensory transduction mediator homolog)
- LILRB2 (leukocyte immunoglobulin like receptor B2)
- PAX2 (paired box 2)
- PTK2B (protein tyrosine kinase 2 beta)
- KCNC1 (potassium voltage-gated channel subfamily C member 1)
- GRIP2 (glutamate receptor interacting protein 2)
- CYTH4 (cytohesin 4)
- RBFOX1 (RNA binding fox-1 homolog 1)
- CDC42EP3 (CDC42 effector protein 3)
- HCRTR2 (hypocretin receptor 2)
- HNF4A (hepatocyte nuclear factor 4 alpha)
- FANCA (FA complementation group A)
- NEUROD4 (neuronal differentiation 4)
- MMP11 (matrix metallopeptidase 11)
- ARVCF (ARVCF delta catenin family member)
- ZNF37BP (zinc finger protein 37B, pseudogene)
- AGFG2 (ArfGAP with FG repeats 2)
- FAIM2 (Fas apoptotic inhibitory molecule 2)
- GYG2 (glycogenin 2)
- ELOVL5 (ELOVL fatty acid elongase 5)

Decreased expression (98):
ACSL4, AFAP1, AMPD1, ATP6V0A4, AUTS2, B3GNT4, BAHCC1, BCORL1, C14orf93, C1QTNF3, CA11, CCNO, CDK18, CDK20, CEACAM4, CEP70, CHKB, CIDEC, CLSTN1, DEFA4, DENND4A, DMTN, DNAL4, DOK2, ERN2,
EVPL, F3, FBXO2, FLJ22184, FPGT, FRK, FUT1, GIT1, GLS2, GNA14, GPRIN2, H1-4, HS1BP3, ITGA10, ITPKB, KBTBD11, KCNN2, KCNS1, KIF13A, KYAT1, LRRC61, LY6D, MAL, MAP3K6, MICAL1,
MRPL2, MXD3, NAV2, NCAM2, NFKBIL1, NPM3, NRGN, NUP62CL, NYNRIN, OPA3, OSMR, OTUB2, PALM, PARG, PLEKHA2, PLEKHO2, PRF1, PRKACG, R3HCC1L, RFTN1, RNF39, ROBO1, RP2, SCGB2A2, SH2D4A,
SLC38A12, SLC8B1, SLIT2, SNAI2, SP1, SPINK5, SPON2, TLR2, TM6SF1, TMC7, TNFSF9, TRIM21, TRIM68, TRPV1, UBQLN4, ULBP2, WDR25, ZBTB6, ZFHX2, ZNF10, ZNF586, ZNF668, ZNF862
